# Bipartite Tad Ensures Tsix GSE111205 2

Organism: Mus musculus
Source: Enrichr library RNAseq Automatic GEO Signatures Mouse
Set type: genes differentially expressed between conditions of a GEO RNA-seq study

Up-regulated or higher (250):
A2m, Aars2, Abr, Acp5, Acp6, Adamtsl1, Adgre5, Agtrap, Aifm2, Akr1b8, Aldoa, Amhr2, Ampd3, Ankrd34a, Anp32a, Hap1, Aplp1, Arap1, Arhgap39, Arhgap45, Arrdc2, Asap3, Atcay, Atp1a4, Bahcc1,
Bbs2, Bcl11a, Bcl3, Btbd2, Btnl7-ps, Cacng5, Camkv, Card6, Catsperz, Ccdc141, Ccnd3, Cdk5rap2, Cdt1, Cdyl2, Ceacam1, Cfap74, Chrna9, Cisd3, Clmb, Cmc2, Cmklr1, Cngb1, Cntrob, Col8a2, Coro2b,
Coxfa4l2, Crocc2, Csad, Cyp2s1, Dennd2b, Dennd4b, Dgkz, Dhodh, Dixdc1, Dlc1, Dmbx1, Dmtn, Dna2, Dync1i1, E2f1, E2f2, Ech1, Edrf1, Efhd1, Egln3, Ehmt2, Elavl3, Emx2, Esyt1, Erf,
Etv4, Evc, Evc2, Fam234b, Fbln1, Fbxo2, Fcgrt, Fgf1, Fgf15, Fhod3, Fkbp5, Fzd5, Gcnt2, Gins2, Git1, Gli2, Glo1, Gm10401, Gm9531, Gna14, Gpr83, Grhpr, Hirip3, Hk2, Hopx,
Hoxb13, Hsf2bp, Ier2, Igsf21, Ints3, Ints7, Iqcg, Islr2, Isoc2a, Itgb7, Itpk1, Itpr3, Kank4, Kcnk5, Kdelr3, Kdm2b, Kdm4c, Kif26a, Klf10, Klf2, Klf5, Ksr1, Lama3, Laptm5, Ldb1,
Lef1, Lix1l, Lrch1, Lta4h, Manba, Map1a, Mcm5, Mettl8, Mkrn1, Mlh3, Mllt10, Mras, Mrps31, Mymx, Myo1f, Myo1g, Mypn, Myrf, Ndrg1, Nfib, Nfix, Ngfr, Nme7, Nos3, Notch4,
Notum, Cnp, Nr1d1, Ntn1, Nxph4, Oaz2-ps, Odad3, Or8d4, Pax8, Pcolce, Pdk1, Pecr, Pfkl, Pfkp, Pgam1, Phf21a, Pitpnc1, Plod1, Pml, Pnp, Pnpla3, Pold2, Pold3, Polr1h, Polr3gl,
Pou4f2, Ppm1m, Ppp1r10, Ppp1r12a, Ppp1r16a, Prelid2, Prkca, Rad9a, Rapgef3, Rara, Rarg, Rasa4, Rbm15, Rdm1, Recql4, Rhox4d, Ric8b, Rinl, Robo4, Rpa1, S1pr2, Sap30, Sema4a, Sema5b, Sema6c,
Senp3, Shmt2, Skida1, Slc25a15, Slc37a1, Smtnl2, Snrnp25, Sox1, Spire2, Spry4, Srms, Ssbp4, Stac2, Sult4a1, Sun1, Syce2, Tada3, Taf6l, Tango6, Tcf15, Tet2, Tfeb, Tk1, Tle5, Tln2,
Tmem151b, Tnfsf12, Tnfsf13, Tnfsfm13, Tnik, Tnk2, Tob1, Tonsl, Trak1, Trps1, Twf2, Ubox5, Ung, Upp1, Usp28, Vax2, Vsig2, Xkr5, Zap70, Zdhhc18, Zfp459, Zfp532, Zfp740, Zfp819, Zfyve28

Down-regulated or lower (250):
Tpm1, Arfgef3, Cd109, Bcl2, Shisa4, Gpx8, Pim2, S100a6, Anxa1, Hipk3, Tcte2, Bcam, Sox11, Hcn4, Sema3c, Nlrp9b, Vgll3, Sh3bgrl, Slc22a23, Dok2, Sesn3, Mme, Faxc, Lamc2, Chit1,
Samd5, Nrk, Peg12, Ccn1, Gpr173, Slc25a24, Glt28d2, Pgap6, App, Lgals1, Lpar4, Lypd6, Bach2, Stau2, Slc16a2, Krt18, Sel1l3, Rhox5, C1galt1, Wnt7b, TMEM28, Bpnt2, Rfx6, Frk, Dusp8,
Dlk2, Fam13c, Serpinf1, Greb1l, Smpdl3a, Kctd10, Rragd, Tank, Kcnb2, Gabra2, Btg2, Lratd2, Specc1, Zfpm2, Chmp1b, Abcb1b, Cald1, Spats2l, Itga8, Gli3, Magel2, Ccdc122, Cdk6, Gm38393, Asns,
Sgce, Pdlim7, Lpgat1, Fgfbp1, Sfmbt2, Prtg, Rap2b, Dsp, Golm2, A530084C06RIK, Rel, Ank2, Itgb8, Setbp1, Esrp1, Amotl2, Podn, Tmem59, Tceal9, Pphln1, Gask1b, Prrg4, Rasgrf2, Mal2, Klhl13,
Gja1, Ccn2, Cd59a, Rtl8c, Fat1, Tmem123, Pdlim3, Nipal4, Klf7, Cplx2, Cdh13, Syt13, Zc3hav1l, Mb21d2, Dusp4, Kynu, Hmgn5, Sertad4, Usp26, Glipr2, Plekhg1, Tnnt3, Ebf2, Btla, Fgfr2,
Cpeb1, Csrp1, Nipal2, Ro60, Thbs1, Serinc5, Magea9, Baz2b, Stard8, Chst7, Tagln, Sema3a, Tead1, Efnb1, Adgra2, Nr6a1, Dab2, Cdh10, Pcdh19, Lpar6, Hs6st2, Egfr, Bst2, Tinagl1, Plekha1,
Asah2, Kcne5, Hmgb3, AU015836, Cul4b, Cacna2d1, Gmnc, Scara3, Ccng1, Shroom2, Peg10, Chst1, Lrrk2, Spire1, Adamts5, Aox3, Slc27a2, Tulp4, Rnf128, Rlim, Col16a1, Med12l, Plk2, Ptpn14, Fbln5,
Gng10, Serpinb9b, Cdc42ep5, Kif1a, Rgs4, Fhl1, Cldn4, Slc6a14, Lhfpl2, Pcdha12, Wnt9a, Gng2, Gramd1c, Lfng, Gpat3, Cdkn2a, Arl4c, Zfp608, Dclk1, Met, 2200002D01Rik, Nsmaf, Hip1, Myl9, Rhox6,
Mdfic, Amotl1, Rhox4b, Myl3, Tmem47, Nudt10, Arsb, Fndc3c1, Nap1l2, Cited1, Adra1d, Tspan2, Rbms1, Ar, Lpp, Ube2ql1, Dtx4, D630045J12Rik, Prnd, Rbm46, Timp3, Setd7, Vwa2, Slc5a7, Fam107b,
F2r, Commd3, Rin1, Ak5, Rhobtb3, Clcn5, Chst15, Apela, Ptpn13, Kif21a, Msln, Notch3, Fras1, Cbln4, Il24, Arpc5, Nup62cl, Clic6, Kctd16, Stk32a, Tox3, Rap2c, Cth, Cnn2, Cftr

Study: GSE111205
